BRD-K28296557_Akt inhibitor IV_MCF7_24.0_h_10.0_um
Homo sapiens, Harmonizome dataset LINCS L1000 CMAP Signatures of Differentially Expressed Genes for Small Molecules

Set type: small molecule perturbation
Association: gene-small molecule associations by differential expression of gene following small molecule perturbation
Measurement: gene expression by L1000 assay

Increased expression (146):
- IL32 (interleukin 32)
- NUPR1 (nuclear protein 1, transcriptional regulator)
- HSPA13 (heat shock protein family A (Hsp70) member 13)
- ASNS (asparagine synthetase (glutamine-hydrolyzing))
- YPEL5 (yippee like 5)
- KRT23 (keratin 23)
- H2BC21 (H2B clustered histone 21)
- PPP1R15A (protein phosphatase 1 regulatory subunit 15A)
- ASS1 (argininosuccinate synthase 1)
- DDIT3 (DNA damage inducible transcript 3)
- EIF4EBP1 (eukaryotic translation initiation factor 4E binding protein 1)
- PHGDH (phosphoglycerate dehydrogenase)
- PTPN12 (protein tyrosine phosphatase non-receptor type 12)
- HERPUD1 (homocysteine inducible ER protein with ubiquitin like domain 1)
- H2AC6 (H2A clustered histone 6)
- NFE2L3 (NFE2 like bZIP transcription factor 3)
- MAFF (MAF bZIP transcription factor F)
- PTP4A1 (protein tyrosine phosphatase 4A1)
- ST3GAL5 (ST3 beta-galactoside alpha-2,3-sialyltransferase 5)
- TNFAIP2 (TNF alpha induced protein 2)
- MTSS1 (MTSS I-BAR domain containing 1)
- APOLD1 (apolipoprotein L domain containing 1)
- PCK2 (phosphoenolpyruvate carboxykinase 2, mitochondrial)
- JUN (Jun proto-oncogene, AP-1 transcription factor subunit)
- HES1 (hes family bHLH transcription factor 1)
- GADD45A (growth arrest and DNA damage inducible alpha)
- CDKN1A (cyclin dependent kinase inhibitor 1A)
- KCNN4 (potassium calcium-activated channel subfamily N member 4)
- SLC33A1 (solute carrier family 33 member 1)
- DUSP1 (dual specificity phosphatase 1)
- HIVEP2 (HIVEP zinc finger 2)
- MYO1D (myosin ID)
- SERTAD2 (SERTA domain containing 2)
- CEBPG (CCAAT enhancer binding protein gamma)
- TES (testin LIM domain protein)
- TGFA (transforming growth factor alpha)
- SLC7A5 (solute carrier family 7 member 5)
- TSC22D1 (TSC22 domain family member 1)
- YARS1 (tyrosyl-tRNA synthetase 1)
- ATP2A2 (ATPase sarcoplasmic/endoplasmic reticulum Ca2+ transporting 2)
- HYOU1 (hypoxia up-regulated 1)
- ZFP36L1 (ZFP36 like 1 zinc finger CCCH-type)
- MCL1 (MCL1 apoptosis regulator, BCL2 family member)
- NFKBIA (NFKB inhibitor alpha)
- CHAC1 (ChaC glutathione specific gamma-glutamylcyclotransferase 1)
- SQSTM1 (sequestosome 1)
- PLVAP (plasmalemma vesicle associated protein)
- EPHX1 (epoxide hydrolase 1)
- DNAJB9 (DnaJ heat shock protein family (Hsp40) member B9)
- GRB10 (growth factor receptor bound protein 10)
- TSC22D3 (TSC22 domain family member 3)
- TRIM16 (tripartite motif containing 16)
- ZYX (zyxin)
- PTPRE (protein tyrosine phosphatase receptor type E)
- NT5E (5'-nucleotidase ecto)
- WARS1 (tryptophanyl-tRNA synthetase 1)
- NBPF10 (NBPF member 10)
- IER5 (immediate early response 5)
- SLC3A2 (solute carrier family 3 member 2)
- TGIF1 (TGFB induced factor homeobox 1)
- RGCC (regulator of cell cycle)
- KLF5 (KLF transcription factor 5)
- ACKR3 (atypical chemokine receptor 3)
- FNDC3B (fibronectin type III domain containing 3B)
- SIK1 (salt inducible kinase 1)
- ARHGEF2 (Rho/Rac guanine nucleotide exchange factor 2)
- SAT1 (spermidine/spermine N1-acetyltransferase 1)
- FZD5 (frizzled class receptor 5)
- IER2 (immediate early response 2)
- SLC7A11 (solute carrier family 7 member 11)
- ICAM1 (intercellular adhesion molecule 1)
- LITAF (lipopolysaccharide induced TNF factor)
- RELB (RELB proto-oncogene, NF-kB subunit)
- FEZ1 (fasciculation and elongation protein zeta 1)
- EFNA1 (ephrin A1)
- MMP7 (matrix metallopeptidase 7)
- ATF3 (activating transcription factor 3)
- MAP1LC3B (microtubule associated protein 1 light chain 3 beta)
- BTG1 (BTG anti-proliferation factor 1)
- GLRX (glutaredoxin)
- KLF6 (KLF transcription factor 6)
- ZFP36 (ZFP36 zinc finger CCCH-type)
- ADGRG6 (adhesion G protein-coupled receptor G6)
- HMOX1 (heme oxygenase 1)
- IFRD1 (interferon related developmental regulator 1)
- SHMT2 (serine hydroxymethyltransferase 2)
- LAMB3 (laminin subunit beta 3)
- TNFRSF21 (TNF receptor superfamily member 21)
- FOXO3 (forkhead box O3)
- NUCB2 (nucleobindin 2)
- CBS (cystathionine beta-synthase)
- UPP1 (uridine phosphorylase 1)
- BTG2 (BTG anti-proliferation factor 2)
- KLF4 (KLF transcription factor 4)
- IER3 (immediate early response 3)
- H2BC5 (H2B clustered histone 5)
- CARS1 (cysteinyl-tRNA synthetase 1)
- RBMS1 (RNA binding motif single stranded interacting protein 1)
- WDR45 (WD repeat domain 45)
- TIMP1 (TIMP metallopeptidase inhibitor 1)
- ZFAND5 (zinc finger AN1-type containing 5)
- TRIM2 (tripartite motif containing 2)
- CREB3L2 (cAMP responsive element binding protein 3 like 2)
- ETS2 (ETS proto-oncogene 2, transcription factor)
- JUNB (JunB proto-oncogene, AP-1 transcription factor subunit)
- MARS1 (methionyl-tRNA synthetase 1)
- PROM1 (prominin 1)
- NR4A1 (nuclear receptor subfamily 4 group A member 1)
- CAPN2 (calpain 2)
- HSP90B1 (heat shock protein 90 beta family member 1)
- KRT81 (keratin 81)
- DUSP5 (dual specificity phosphatase 5)
- TNFRSF10B (TNF receptor superfamily member 10b)
- 1060P11.3
- CD55 (CD55 molecule (Cromer blood group))
- FOSB (FosB proto-oncogene, AP-1 transcription factor subunit)
- WIPI1 (WD repeat domain, phosphoinositide interacting 1)
- EPAS1 (endothelial PAS domain protein 1)
- DDIT4 (DNA damage inducible transcript 4)
- FXYD5 (FXYD domain containing ion transport regulator 5)
- TRIB1 (tribbles pseudokinase 1)
- MBNL2 (muscleblind like splicing regulator 2)
- SEL1L3 (SEL1L family member 3)
- DUSP4 (dual specificity phosphatase 4)
- TSKU (tsukushi, small leucine rich proteoglycan)
- EGR1 (early growth response 1)
- NR4A2 (nuclear receptor subfamily 4 group A member 2)
- LARP6 (La ribonucleoprotein 6, translational regulator)
- H3-3B (H3.3 histone B)
- TGM2 (transglutaminase 2)
- SARS1 (seryl-tRNA synthetase 1)
- AARS1 (alanyl-tRNA synthetase 1)
- TRIB3 (tribbles pseudokinase 3)
- EIF1 (eukaryotic translation initiation factor 1)
- PMAIP1 (phorbol-12-myristate-13-acetate-induced protein 1)
- GARS1 (glycyl-tRNA synthetase 1)
- GFPT1 (glutamine--fructose-6-phosphate transaminase 1)
- GADD45B (growth arrest and DNA damage inducible beta)
- CCDC92 (coiled-coil domain containing 92)
- ATF4 (activating transcription factor 4)
- PAWR (pro-apoptotic WT1 regulator)
- FYN (FYN proto-oncogene, Src family tyrosine kinase)
- TXNRD1 (thioredoxin reductase 1)
- PSAT1 (phosphoserine aminotransferase 1)
- VEGFA (vascular endothelial growth factor A)
- HSPA6 (heat shock protein family A (Hsp70) member 6)

Decreased expression (170):
ABCC6, ABCD3, ADD3, ADI1, ANGPT1, ASF1B, ASPM, ATAD2, ATP5MC1, AURKB, B3GNT1, BAG3, BDH1, BIRC5, BRCA1, BUB1, CA12, CCNA2, CCNB2, CCNE2, CCNF, CDC25A, CDC45, CDC7, CDCA3,
CDCA8, CDK1, CDK2, CDKN3, CENPA, CENPE, CENPM, CENPN, CENPU, CEP55, COL1A2, COL6A3, COMMD8, COX7B, CRYZ, CSE1L, DBI, DCK, DCPH1, DHFR, DLGAP5, DNAJC9, DSCC1, DTL, DUT,
E2F8, EFCAB11, EMP2, ENPP2, ESPL1, FAM234B, FANCI, FEN1, GHR, GINS1, GINS2, GJA1, GPER1, GSTM3, GTF2H5, GTSE1, H2AX, H4C3, HADH, HMMR, HOXC10, HOXC6, IDH2, IGFBP5, ISOC1,
KIF11, KIF20A, KIF4A, LDHB, LIG1, LSM3, LSM4, MAD2L1, MCM10, MCM2, MCM3, MCM4, MCM5, MCM6, MELK, MKI67, MRPL16, MRPL20, MRPS2, MTARC1, MTHFD1, MUC1, MYBL2, MYCBP, NAT1,
NCAPD3, NCAPG, NCAPG2, NCAPH, NDUFB1, NDUFB3, NME4, NPY, NUSAP1, OIP5, ORC6, PBK, PCLAF, PCNA, PEX11A, PLIN1, PLK1, PMPCA, POLA2, POLE2, POLR2L, POLR3K, PPIF, PRC1, PRIM1,
PRORP, PSRC1, PTTG1, RAD51, RAD51AP1, RAD54B, RFC3, RFC4, RFC5, RGS4, RNASEH2A, RPA3, RRM1, RRM2, SELENOT, SHCBP1, SKP1, SLIRP, SMC2, SNRNP25, SNRPD1, SPAG5, SPC25, SPDEF, SPDL1,
SRSF3, SRSF7, STMN1, SUCLG2, SULT1C2, TFDP1, TIMM8B, TK1, TMEM14A, TMEM97, TOP2A, TPX2, TRIP13, TTK, TUBB4B, TYMS, UBE2C, UBR7, VRK1, ZWINT
